Set: levobunolol-3354
Species: Homo sapiens
Database: Harmonizome dataset CMAP Signatures of Differentially Expressed Genes for Small Molecules
Set type: small molecule perturbation
Association: gene-small molecule associations by differential expression of gene following small molecule perturbation
Measurement: gene expression by microarray

Increased expression (99):
THTPA, ISG20L2, COL11A1, KIR2DS1, TCP10L3, WNT10B, TF, ZFHX4, MAX, FOXG1, PDLIM5, LAT2, WDFY3, DEF6, ERP44, CHRNA10, AKAP6, RAI2, TAT, PTHLH, TAP2, GPC3, TSPAN9, ERCC2, N4BP2L1,
GK, RHEB, MTNAP1, APOC1, TEP1, SERHL2, PTDSS2, PTGDS, CFAP410, STOML1, HR, HMOX1, RAD54L2, CYP4F11, ALDOB, IL11RA, DLL3, PLA2G1B, TNFRSF11B, JUN, KCNS1, WHRN, ARID1A, NOX1, PMS2P3,
PARVB, SUGP1, HSF1, SECTM1, SDS, INHBA, KRT83, SWAP70, WSB1, PKNOX2, NFKBIB, AFDN-DT, IGFBP3, AQP3, TBXA2R, TCN1, RGS4, CLCA1, CA5B, RAB40C, SYN2, CERS4, C1orf54, CYP3A5, IL1RN,
PDE3B, GPR135, PPIA, ASAP3, RUNDC3A, LINC00652, CILP, CDK13, CKMT2, USP22, HOXA1, FAM153A, DSC2, NR2F1, CREBBP, GPRIN2, MAFF, GTF2A1, HEXA-AS1, CDH6, ATP6V1D, AJAP1, RETN, CDK12

Decreased expression (99):
LAMB3, C6orf47, OLFML2A, LINC03124, ALG12, MCOLN1, OAS3, PSG4, RHOBTB2, GREB1L, CYP4F12, APLP1, SLC67A1-AS, GSTT4, RRAGB, TAF4B, MRM1, APOC4, POPDC3, ROM1, HROB, RNF43, SLC68A1, MAPK10, MTCP1,
CUL9, BGLAP, PIGN, THRAP3, ZNF442, GPR27, LIF, ZCCHC24, EGFL7, SAYSD1, KDM5C, TONSL, B3GNT4, C19orf73, CTRL, CXADR, TRIM66, MYOZ3, SDC3, TFF2, TUBA3C, ZNF134, C1orf105, RNF146, MAP4K2,
VIPR1, TRIM25, TRAIP, STK16, THRB, CCDC121, CLCN5, ZNF37BP, FBXO2, NUDT13, CORO7, RNF208, LAMP3, ADTRP, ENO3, DOC2A, ACYP2, TTLL1, CD82, ZNF124, HOXA4, FILIP1L, KCTD7, GNG7, N4BP3,
ARHGEF26, ARMCX2, NPM3, FAM53B, ZNF446, WARS2, TAF15, ZNF747, RAB3IL1, ZNF358, TAB1, AGMAT, EFNA3, SPON2, MAGEA6, SERPINF1, HOXC8, ADAP2, TBC1D2, GADD45G, PDE8B, FGD1, TCTN1, LIG4
